Organism: Homo sapiens
Source: Harmonizome dataset NIBR DRUG-seq U2OS MoA Box Gene Expression Profiles
Set type: drug perturbation
Association: gene-drug perturbation associations by differential expression of gene following drug perturbation
Measurement: gene expression by RNA-seq

Increased expression (10):
TRMT112, ELOB, APRT, MYL2, S100A6, KRT18, RAMP3, RPL35, GLS2, RPL11

Decreased expression (3):
- DHRS2 (dehydrogenase/reductase 2)
- PTBP3 (polypyrimidine tract binding protein 3)
- ANAPC11 (anaphase promoting complex subunit 11)

Gene set: AB-64-ZX70_0.1uM
Dose=0.1uM, Quinacrine, Secretory Phospholipase A2 (sPLA2) Inhibitors;Cytokine Production Inhibitors;NF-kappaB (NFKB) Activation Inhibitors;TP53 Expression Enhancers targeting PLA2G2A, PRNP, TP53, PLA2G2D (Novartis, 237)
Link: https://pubchem.ncbi.nlm.nih.gov/compound/237
